Organism: Rattus norvegicus
Source: Enrichr library TG GATES 2020
Set type: genes differentially expressed in rat or human cells and tissues after a compound
Resource: https://toxico.nibiohn.go.jp/english/

Genes (2478):
2610008E11Rikl, 4933427D14Rikl, Aacs, Aadac, Aadat, Aagab, Aamdc, Aatf, Abat, Abca1, Abca8a, Abcb1a, Abcb9, Abcc3, Abcc6, Abcc8, Abcc9, Abcd1, Abcg2, Abcg5, Abcg8, Abhd1, Abhd11, Abhd14a, Abhd2,
Abhd8, Abi1, Abi3bp, Abitram, Ablim1, Ablim3, Abracl, Acaca, Acadm, Dap, Acbd6, Acer2, Ackr3, Ackr4, Acly, Acot12, Acot2, Acot3, Acot4, Acot9, Acox2, Acox3, Acp3, Acsl1, Acsl3,
Acsl5, Acss2, Actc1, Actg1, Actn1, Actr1b, Acyp1, Acyp2, Adamts12, Adamts7, Adamts9, Adamtsl4, Adar, Add3, Adgrg2, Adgrv1, Adh1c, Adh4, Adh7, Adhfe1, Adipor2, Adora1, Adpgk, Adprm, Adprs,
Adra1b, Adra2b, Adrm1, Adss1, Aen, Aff1, Afg1l, Afg2a, Afg2b, Afm, Afp, Agfg1, Agl, Agmo, Ago2, Agpat3, Agtr1a, Ahsa1, AI837181, Aida, Aig1, Aimp1, Aimp2, Ajuba, Ak6,
Akap13, Akr1b15, Akr1c14, Akr1c3, Akr1c3l1, Akr7a3, Aktip, Alad, Albfm1, Aldh18a1, Aldh1a1, Aldh1a3, Aldh1a7, Aldh1b1, Aldh3a2, Aldh4a1, Aldh5a1, Aldh6a1, Aldh9a1, Aldoa, ALDR5, Alkbh1, Alpl, Amacr, Amdhd2,
Amn1, Anapc10, Anapc2, Angpt2, Angptl2, Angptl3, Angptl4, Angptl6, Ank3, Ankrd11, Ankrd37, Ankrd44, Ankrd46, Ano1, Ano7, Ano9, Anp32b, Antxr2, Anxa2, Anxa4, Anxa7, Aoc1, Aox1, Apex1, Apln,
Apmap, Apoa2, Apob, Apol9a, Apon, App, Appl1, Aprt, Aqp1, Aqp9, Areg, Arf6, Por, Arhgap11a, Arhgap17, Arhgap6, Arhgap9, Arhgdia, Arhgef10, Arhgef19, Arhgef26, Arhgef28, Arhgef3, Arhgef37, Arid1b,
Arid5a, Arl10, Arl14ep, Arl5a, Arl6, Arl6ip1, Arl6ip4, Arl8a, Arl8b, Armc10, Armcx3, Armcx4, Arnt, Arpc1b, Arpc3, Arpc4, Arpc5, Arpp19, Arrdc1, Art3, Arvcf, Asf1b, Ash1l, Asl, Asns,
Aspa, Aspg, Asph, Aspm, Aspn, Atad2, Atf3, Atf4, Atf5, Atf7ip, Atg16l2, Atg7, Atl2, Atl3, Atosa, Atp10d, Atp11c, Atp23, Atp2b2, Atp2c1, Atp5if1, Atp6v1c1, Atp6v1g1, Atp8a1, Atrn,
Atrnl1, Atxn7l1, Aurka, Aurkb, Avpr1a, Awat1, Axin2, AY036118, Azin2, B3galnt1, B3gnt2, B4galnt1, B4galt1, B4galt5, Babam2, Bag3, Basp1, Baz1a, Bbox1, Bbs5, Bbs7, Bcar1, Bcat1, Bcl10, BCL2A1A,
Bcl2l1, Bcl3, Bcl6b, Bcl7c, Bdh1, Bean1, Bfar, Bgn, Birc2, Birc5, Bkgd, Bloc1s2, Bmal2, Bmf, Bmp2k, Bmp5, Bnip3, Bola2, Borcs8, Bphl, Bpnt1, Brix1, Btbd1, Btg2, Btg3,
Bub1, Bub1b, Bysl, Bzw2, C10h17orf58, C10h1orf35, C12h12orf43, C1h19orf33, C1h19orf48, C1qb, C1qc, C1qtnf5, C2cd2, C2cd2l, C2h1orf162, C2h4orf46, C5h1orf210, C5h8orf34, C5l1, C7h19orf25, C8a, C8b, C8h11orf52, C8h15orf61, Ca14,
Ca2, Ca3, Ca5a, Ca8, Cab39, Cabcoco1, Cacna1f, Cacnb2, Cacul1, Calcrl, Calr, Calr3, Camkk2, Capg, Capn10, Capn2, Card10, Card19, Carm1, Cars1, Cars2, Casp12, Castor2, Cav2, Cavin3,
Cbll1, CBM2, Cc2d2a, Ccdc120, Ccdc134, Ccdc149, Ccdc59, Ccdc68, Ccdc80, Ccdc86, Ccdc93, Ccl21, Ccl26, Ccl3, Ccl4, Ccl7, Ccn2, Ccna2, Ccnb1, Ccnb2, Ccnf, Ccng1, Ccng2, Ccnyl1, Ccr1,
Cct2, Cd164, Cd276, Cd300a, Cd300c2, Cd33, Cd37, Cd40lg, Cd44, Cd47, Cd53, Cd59b, Cd63, Cd74, Cd83, Cd86, Cd9, Cd99, Cd99l2, Cdadc1, Cdc20, Cdc34, Cdc42ep1, Cdc42ep5, Cdc42se1,
Cdc45, Cdc50b, Cdca2, Cdca3, Cdca5l1, Cdca8, Cdk12, Cdk14, Cdk20, Cdkl2, Cdkl4, Cdkn2c, Cdkn2d, Cdkn3, Cdo1, Cdv3, Cdyl2, Ceacam1, Cebpd, Cebpg, Cebpz, Cela1, Cemip, Cenpe, Cenpf,
Cenpk, Cenpn, Cenpq, Cenpt, Cenpw, Cep164, Cers2, Cers6, Ces1d, Cetn2, Cfap298, Cfap410, Cgref1, Ch25h, Chac2, Chaf1b, Chd1l, Chd3, Chd9, Chdh, Chek1, Chi3l1, Chic1, Chkb, Chlsn,
Chmp1b, Chmp4c, Chordc1, Chpf, Chpt1, Churc1, Ciao2b, Ciapin1, Cib2, Cidea, Cinp, Cipc, Cirbp, Cisd2, Cited2, Cks2, Clasp1, Cldn10, Cldn3, Clec10a, Clec12a, Clec2d2l2, Clec4a3, Clec4f, Clec7a,
Clic1, Clmb, Clock, Clpx, Cltb, Clybl, Cmas, Cmpk2, Cmtm6, Cnih4, Cnksr3, Cnn2, Cnn3, Cnpl, Cntrl, Coa3, Coa5, Cobll1, Cog4, Col14a1, Col1a2, Col3a1, Col5a1, Col5a2, Col6a1,
Col6a6, Colec11, Commd4, Commd8, Comp, Comtd1, Copg2, Coq10a, Coq8a, Coro1a, Coro2a, Cotl1, Cox17, Cox19, Coxfa4l3, Cpa3, Cpne8, Cpq, Cpsf6, Cpsf7, Cpt1b, Cr1l, Crb3, Creb3, Crebrf,
Crebzf, Crem, Crls1, Crot, Cryab, Cryl1, Csad, Csf2ra, Csnk1e, Csnk1g2, Csnk2a2, Cst7, Cstb, Ctdsp2, Ctf1, Ctnnal1, Ctps1, Ctps2, Ctsl, Cttn, Ctu2, Cul2, Cux2, Cwc22, Cwc25,
Cxadr, Cxcl1, Cxcl10, Cxcl12, Cxcl13, Cxcl16, Cxcl2, Cxcl9, Cyb561, Cyb561a3, Cyb561d1, Cyb561d2, Cyb5b, Cyb5r3, Cyba, Cybrd1, Cyfip2, Cyp1a2, Cyp26a1, Cyp26b1, Cyp27a1, Cyp2a2, Cyp2b3, Cyp2c23, Cyp2d3,
Cyp2d4, Cyp2e1, Cyp2j3, Cyp2t1, Cyp2u1, Cyp39a1, Cyp3a2, Cyp4a1, Cyp4a8, Cyp4b1, Cyp4f1, Cyp4f4, Cyp4v3, Cyp8b1, Cystm1, D2hgdh, Dab1, Dach1, Dact2, Dag1, Dapk3, Daxx, Dbndd2, Dbp, Dbt,
Dcaf11, Dcaf8, Dctn1, Dctn2, Dcun1d5, Dcxr, Ddb2, Ddc, Ddhd1, Ddit3, Ddit4, Ddx18, Ddx21, Ddx49, Ddx52, Ddx54, Ddx60, Dedd2, DENN2B, Dennd2a, Dennd2d, Depdc1, Depdc1b, Dhcr7, Dhrs1,
Dhrs3, Dhrs7, Dhtkd1, Dhx58, Dhx9, Diablo, Dido1, Dimt1, Dio1, Dipk1a, Disp1, Dixdc1, Dlg3, Dlgap1, Dlgap4, Dlgap5, Dmpk, Dnaaf9, Dnaja2, Dnajb1, Dnajc2, Dnajc21, Dnlz, Dnttip1, Dpcd,
Dph3, Dpp4, Dpy19l4, Dpyd, Dpys, Drap1, Dsc2, Dsg2, Dsn1, Dspp, Dstl1, Dtd1, Dtx4, Dusp1, Dusp18, Dusp5, Dusp7, Dut, Dync1h1, Dync2i1, Dynll2, DYNLT1A, Dyrk2, Dzip3, E2f1,
E2f5, E2f8, Eapp, Ebna1bp2, Echdc1, Eci1, Ecm1, Ecscr, Ect2, Edem1, Ednra, Eef1akmt2, Eef1d, Eef1e1, Egr1, Egr2, Ehbp1, Ehd3, Lbp, Ehhadh, Eif1a, Eif1ad, Eif2ak2, Eif2ak3, Eif2b3, Eif2s1,
Eif2s2, Eif3a, Eif3c, Eif3g, Eif3m, Eif4ebp1, Eif5b, Eif6, Elapor1, Elf1, Elk4, Eloc, Elovl2, Elovl5, Elovl6, Emc8, Emd, Emid1, Emilin1, Emp1, Emp3, Enc1, Enpp1, Enpp3, Enpp4,
Entpd2, Eogt, Eola1, Epb41l5, Epcam, Epha2, Ephx1, Ephx2, Epm2aip1, Eppk1, Ercc5, Erg28, Ergic1, Eri2, Erp29, Erp44, Errfi1, Esco2, Esf1, Esm1, Espl1, Esr1, Ethe1, Ets2, Evi2a,
Evi5, Exo5, Exoc3l2, Exosc1, Exosc4, Exph5, Ext1, Extl1, Ezh2, Ezr, F11r, F2r, Faap20, Fabp1, Fabp2, Fabp3, Fabp4, Fabp7, Fadd, Fads1, Fads2, Fads3, Fahd1, Fahd2a, Fam117b,
Fam13a, Fam149a, Fam171b, Fam174c, Fam180a, Fam216a, Fam220a, Fam43a, Fam76a, Fam89a, Fancb, Fancd2, Fasn, Fat1, Fbln5, Fbn1, Fbrsl1, Fbxl17l1, Fbxl5, Fbxo30, Fbxo4, Fbxo6, Fbxo8, Fbxw17, Fbxw9,
Fcer1g, Fcgr1a, Fcgr3a, Fcmr, Fcnb, Fdx2, Fdxr, Fer1l5, Fev, Fgf21, Fgfr2, Fggy, Fgl1, Fhl1, Fkbp11, Fkbp1a, Fkbpl, Flad1, Flii, Flot1, Flot2, Flvcr2, Flywch2, Fmo1, Fmo3,
Fmo4, Fmo5, Fn3k, Fnbp4, Fnip1, Fnta, Foxh1, Foxm1, Foxn3, Foxo1, Foxp1, Frmpd4, Fry, Fsd1l, Fstl1, Ftsj3, Fubp1, Fxr1, Fxyd1, Fxyd5, Fxyd6, Fzd1, Fzd4, Fzr1, G0s2,
G3bp1, G6pc2, Gabarapl1, Gadd45a, Gadd45b, Gadd45g, Gadl1, Galk1, Galm, Galnt1, Galnt11, Ganc, Gar1, Gars1, Gart, Gas2l1, Gas5, Gas6, Gatm, Gbf1, Gbp2, Gcdh, Gckr, Gclm, Gde1,
Gdf11, Gdf15, Gemin4, Gemin8, Gfap, Gfm1, Gfpt2, Gfus, Ggcx, Ghitm, Ghrl, Gins1, Gipc3, Gjb2, Gjd3, Glcci1, Gldc, Glipr1, Glrx3, Gls, Glud1, Glyctk, GM13377, GM14744, GM20498,
GM4961, Gmnn, Gmps, Gna12, Gna14, Gnai3, Gnat3, Gnb1, Gng12, Gnl1, Gnl2, Gnl3, Got2, Gpam, Gpat2, Gpat4, Gpatch4, Gpm6a, Gpnmb, Gpr107, Gpr137b, Gpr37, Gpr68, Gprc5c, Gpsm2,
Gpt2, Gpx2, Gpx7, Greb1l, Grem2, Grhl3, Gsr, Gss, Gsta3, Gstm3, Gstm4, Gstm7, Gstp1, Gstp3, Gstz1, Gtf2f1, Gtf2h1, Gtf2i, Gtf3a, Gtpbp4, Gucy1a1, Gucy1b1, Gucy1b2, Gucy2c, Guk1,
Gulo, H1f0, H2AW, H2ax, H3c1, Hacd3, Hace1, Hacl1, Hadha, Hagh, Hao1, Hao2, Haus4, Hcfc1r1, Hck, Hdgf, Hdhd3, Hebp2, Hectd2, Hecw2, Herc6, Herpud2, Hes6, Hey1, Hfe,
Hgd, Hgs, Hhip, Hibadh, Hibch, Higd1a, Higd2a, Hlcs, Hltf, Hmcn1, Hmg20b, Hmgcr, Hmgn3, Hmmr, Hmox1, Hnrnpa2b1, Hnrnpd, Hnrnpf, Hnrnpll, Hnrnpu, Homer3, Hook3, Hopx, Hpse, Hscb,
Hsd17b10, Hsd17b11, Hsd17b12, Hsd17b2, Hsdl1, Hsdl2, Hspa1a, Hspa4l, Hspb1, Hspb8, Htatip2, Hyal3, Hycc2, Hykk, Hyls1, Iars1, Ibtk, Ica1, Icam1, Icmt, Id4, Idh2, Ier5, IFI211, Ifi27l2a,
Ifi44, Ifi44l, Ifit2, Ifit3, Ifitm3, Ifnar2, Ifngr2, Ifrd1, Ift25, Ift43, Ift57, Ift74, Ift81, Ift88, Iftap, Igf2bp1, Igf2bp3, Igfals, Igfbp1, Igfbp2, Igfbp3, Igfbp7, Igll2, Igsf10, Igtp,
Ikbkb, Il13ra2, Il17b, Il1r1, Il1r2, Il2rg, Il33, Il34, Il36b, Il6, Il6r, Il7, Ildr2, Ilk, Impact, Impdh2, Inhba, Inhbb, Inhbc, Inmt, Inpp1, Insig2, Insr, Ipo4, Ipo5,
Ipo7, Iqgap2, Iqgap3, Irak1bp1, Irak2, Irak3, Irf1, Irf2, Irf7, Irf9, IRGM1, Irs1, Irs2, Irs3, Isg15, Isg20, Islr, Isoc1, Isoc2b, Itfg1, Itga2b, Itgb1bp1, Itgb3, Itgb5, Itm2c,
Itpr2, Ivd, Ivns1abp, Iws1, Iyd, Jagn1, Jak1, Jcad, Josd2, Jpt1, Jun, Junb, Jund, Kank1, Kat14, Kat2b, Katna1, Kcmf1, Rerg, Kcnk5, Kcns3, Kctd20, Kdr, Kdsr, Khdrbs3,
Khk, Khsrp, Kiaa0232, Kif11, Kif18b, Kif20a, Kif20b, Kif22, Kif23, Kif3a, Kifap3, Kifc1, Kifc2, Kifc3, Klc1, Klf11, Klf12, Klf15, Klf4, Klf6, Klhl23, Klhl7, Klrg1, Kmo, Kmt5a,
Knstrn, Kntc1, Kpna4, Krt18, Krt87, Kti12, Kynu, L3hypdh, Lama2, Lamb1, Lamc1, Lamc2, Lancl1, Lasp1, Lbhd2, Lcmt1, Lcp1, Cdk1, Ldhd, Leng8, Letm1, Lgals2, Lgals3, Lgals3bp, Lgals9,
Lgalsl, Lgmn, Lgr4, Lhfpl1, Lhfpl2, Lhpp, Lhx2, Lig3, LILRB4A, Limk2, Lin7a, Lipc, Llph, Lman1, Lmna, LOC100366216, LOC100909928, LOC100910424, LOC100910558, LOC100910973, LOC100911030, LOC100911534, LOC100912002, LOC100912031, LOC100912041,
LOC100912151, LOC100912449, LOC100912602, LOC102546572, LOC102549726, LOC102550246, LOC102552343, LOC102552369, LOC102553883, LOC102553917, LOC102554026, LOC102555400, LOC102557498, LOC120102855, LOC134484068, LOC500013, LOC501038, LOC684841, Lox, Loxl2, Lpin1, Lpin2, Lpl, Lrat, Lrig3,
Lrp1, Lrp3, Lrp5, Lrp6, Lrrc28, Lrrc45, Lrrc8d, Lrrfip1, Lrrfip2, Lrrn3, Lrrn4, Lrtm2, Lsm1, Lsm10, Lsm11, Lsp1, Lsr, Ltbp1, Ltn1, Lto1, Ltv1, Luc7l3, Lurap1l, Ly6e, Ly96,
Lynx1, Lypd8l1, Lypla1, Lyrm2, Lysmd2, Lysmd4, Lyst, Lyz2, Lztfl1, Lzts3, Macir, Macrod1, Mad2l1, Mad2l1bp, Mad2l2, Mafb, Maff, Mafg, Mafk, Magee1, Magi3, Magohb, Mamdc2, Man1a2, Manba,
Maoa, Maob, Map1lc3a, Map2k6, Map3k6, Map3k8, Map7d1, Mapkapk3, Mapre3, Marveld1, Mast4, Mat2a, Mbd2, Mblac1, Mbnl2, Mbnl3, Mbp, Mcam, Mccc1, Mccc2, Mcee, Mcfd2, Mcl1, Mcm10, Mcm6,
Mcpt1, Mcrip2, Mcts2, Mdfic, Mdh1, Mdm2, Mdn1, Mdp1, Med10, Med11, Med15, Med4, Med7, Mef2d, Melk, Meox2, Mettl3, Mex3c, Mex3d, Mfsd1, Mfsd12, Mgarp, Mgp, Mgst3, Mical2,
Mid1ip1, Midn, Mims2, Mindy3, Mios, Miox, Mitd1, Mki67, Mlh1, Mmachc, Mmd2, Mmgt1, Mmp10, Mmp12, Mmp14, Mmp15, Mmp16, Mmp19, Mmp2, Mmp3, Mmp9, Mms22l, Mmut, Mnd1, Morc3,
Mov10, Mpc1, Mpdz, Mpeg1, Mpg, Mphosph10, Mpi, Mplkip, Mpst, Mpzl2, Mreg, Mro, Mrpl17, Mrpl24, Mrpl38, Mrpl47, Mrps18b, Mrps33, Mrto4, Ms4a6a, Mt2, Mtap, Mterf2, Mthfd1l, Mthfr,
Mtmr7, Mturn, Mtus1, Mustn1, Mvb12a, Mvk, Mvp, Mx1, Mx2, Mxd3, Myadm, Mybl1, Myc, Mycbp2, Myh11, Myl12a, Myl4, Myl9, Myo18a, Myo1b, Myo5b, N4bp1, N4bp2, N4bp2l1, Naa10,
Nab1, Nadk2, Nagk, Nampt, Nap1l1, Nap1l5, Narf, Nars1, Nat8, Nat8f4, Nat8f5, NAT8F6, Nav2, Nbn, Ncald, Ncapd2, Ncapg2, Ncaph, Ncdn, Ncoa5, Ndfip2, Ndrg2, Ndst1, Ndufaf4, Nectin2,
Nedd9, Negr1, Nek6, Net1, Neto2, Neu2, Neurl1, Neurl3, Nfe2l2, Nfia, Nfib, Nfkb1, Nfkb2, Nfkbia, Nfkbib, Nfkbiz, Ngdn, Ngrn, Nhsl3, Nid2, Nif3l1, Nifk, Nim1k, Nip7, Nipal2,
Nit2, Nle1, Nlk, Nln, Nmd3, Nme7, Nmi, Nmral1, Nmt2, Nnt, Nob1, Noc2l, Nol3, Nol8, Nolc1, Nop16, Nop53, Nop56, Nop58, Nopchap1, Nox4, Npas2, Npdc1, Npepl1, Nqo1,
Nqo2, Nr1d2, Nr1h3, Nr1h4, Nr2c2ap, Nr2f2, Nr3c1, Nr4a1, Nr4a3, Nr5a2, Nras, Nrbp2, Nrep, Nrg1, Nrip1, Nrp1, Nsdhl, Nsmce2, Nsmce3, Nt5c3b, Nt5e, Ntmt1, Ntng1, Nucleolin, Nuf2,
Nufip1, Nufip2, Numb, Nup153, Nupr1, Nusap1, Nutf2, Nxpe2, Nxt1, Nxt2, Oas1a, Oasl2, Ociad2, Ocln, Odc1, Ogfr, Olfml1, Olfml2a, Olfml3, Olr1, Olr59, Onecut2, Opn3, Orai3, Orm1,
Osbpl11, Osgin1, Ost4, Otc, Otub2, Otud1, Otud5, Otud7b, Otulinl, P2rx7, P2ry14, P2ry2, Pa2g4, Pabpc1, Pabpc1l2a, Pabpc4, Pabpn1, Pafah1b1, Pafah1b3, Pak1ip1, Palmd, Pals2, Pamr1, Pank1, Pank3,
Paox, Papola, Papss2, Paqr9, Pard6b, Parn, Parp12, Parp14, Parp4, Parp9, Parpbp, Pawr, Pbdc1, Pbk, Pcbp4, Pcdh17, Pcdh18, Pcgf5, Pcgf6, Pck2, Pclaf, Pcm1, Pcmtd1, Pcolce, Pcyox1,
Pdcd10, Pdcd11, Pdcd6ip, Pdcl3, Pde3b, Pde4b, Pde4dip, Pdgfa, Pdgfc, Pdgfra, Pdia4, Pdia5, Pdk1, Pdlim1, Pdlim7, Pdp1, Pdzrn3, Pelo, Perp, Pes1, Pex19, Pex3, Pf4, Pfdn2, Pfdn4,
Pfkfb1, Pfkp, Pfn1, Pgam5, Pgap2, Pgm1, Pgpep1, Pgrmc2, Pgs1, Phc2, Phf20, Phgdh, Phkb, Phlda1, Phlda3, Phtf1, Phtf2, Pi4ka, Pigx, Pik3ap1, Pik3c2g, Pinx1, Pklr, Pkp2, Pla1a,
Pla2g12a, Pla2g2a, Pla2r1, Plaur, Plbd1, Plcb1, Plce1, Plcl1, Plcxd2, Pld1, Plec, Plekha1, Plekha4, Plekhb1, Plekhh1, Plin3, Plk1, Plod2, Plpp2, Plpp3, Plscr1, Plxna2, Plxnb1, Plxnc1, Pm20d1,
Pmepa1, Pmm1, Pmm2, Pmp22, Pnisr, Pnkd, Pnkp, Pnn, Pno1, Pnpo, Pnrc1, Pofut2, Poglut3, Pola2, Pold4, Pole, Polg2, Polr1b, Polr1c, Polr1d, Polr1e, Polr1f, Polr1g, Polr2d, Polr3d,
Polr3g, Pon3, Pop7, Popdc2, Poteml2, Ppan, Ppara, Ppard, Ppfibp2, Ppif, Ppil1, Ppl, Ppm1d, Ppox, Ppp1ca, Ppp1r12a, Ppp1r15a, Ppp1r15b, Ppp1r3b, Ppp1r3d, Ppp1r9b, Ppp2cb, Ppp2r1b, Ppp2r2d, Ppp2r5a,
Ppp2r5e, Ppp3ca, Pprc1, Pptc7, Pradc1, Prc1, Prcd, Prelid3b, Prelp, Prex1, Prim1, Prim2, Prkaa1, Prkaa2, Prkaca, Prkag2, Prkcsh, Prkd3, Prkx, Prmt2, Prmt2ip, Prmt3, Prmt5, Procr, Prodh1,
Prodh2, Pros1, Prox1, Prpf4b, Prr13, Prr5, Prss23, PRSS43, Prtg, Prxl2a, Prxl2b, Prxl2c, Psat1, Psen2, Psma4, Psma5, Psma7, Psmb10, Psmb8, Psmb9, Psmd1, Psmd12, Psmd13, Psmd14, Psmd4,
PSME2B, Psmg3, Psmg4, Pter, Ptgfrn, Ptgr2, Ptgs1, Ptgs2, Pth1r, Ptpdc1, Ptpn11, Ptpn2, Ptpn21, Ptpn23, Ptprc, Ptprd, Ptprk, Ptprm, Ptrh1, Ptrh2, Pttg1, Pus1, Pus3, Pvr, Pxdn,
Pygl, Pyroxd2, Qprt, Qsox1, Qtrt1, R3hdm2, Rab11a, Rab14, Rab17, Rab20, Rab24, Rab30, Rab35, Rab40b, Rab8b, Rabac1, Rabgap1l, Racgap1, Rad17, Rad23a, Rai14, Rala, Ralgps2, Ramp1, Ranbp17,
Rangrf, Rapgef5, Raph1, Rarres1, Rars1, Rasgef1b, Rassf1, Rassf6, Rb1, Rbbp8, Rbfa, Rbis, Rbl1, Rbl2, Rbm17, Rbm34, Rbms1, Rbms3, Rbpms, Rcan2, Rcbtb2, Rcn1, Rdh11, Rdx, Reck,
Reep5, Reep6, Rela, Relb, Rell1, Reln, Rem2, Rex1bd, Rexo2, Rfc4, Rffl, Rfx5, Rgs2, Rhbdf1, Rhbdf2, Rhob, Rhoc, Rhog, Rhot1, Ribc1, Riok1, Riok2, Riox1, Ripk2, Ripply1,
Rmdn2, Rnase6, Rnd1, Rnf114, Rnf11l2, Rnf125, Rnf128, Rnf138, Rnf141, Rnf149, Rnf181, Rnf213, Rnf217, Rnf25, Rnf26, Rnf31, Rnh1, Rpa1, Rpain, Rpap2, Rpf2, Rph3al, Rpl12, Rpp38, Rpp40,
RPS4L, Rps6ka3, Rps6ka5, Rragc, Rras, Rrm1, Rrp12, Rrp15, Rrs1, Rsad2, Rsu1, RT1-Ba, RT1-Da, RT1-Db1, Rt1-ec2, RT1-N3, RT1-S3, RT1-T24-4, Rtn4, Rtp3, Rtp4, Ruvbl1, Ruvbl2, Rxra, S100a10,
S100a11, S100a13, S100a16, S100a4, S1pr1, S1pr2, S1pr3, Sack1d, Sack1h, Sall1, Samd4b, Samd9l2, Sanbr, Sap30l, Sapcd2, Sardh, Sars1, Saxo6, Sbds, Scaf11, Scamp4, Scarb1, Scarb2, Scd, Scn1b,
SCPRO2, Scrn3, Sdad1, Sdc1, Sdc2, Sds, Sebox, Sec11a, Sec63, Sectm1b, Sel1l, Selenop, Selenot, Selenow, Sema3c, Sema3d, Sema4g, Sema6d, Sephs1, Sepsecs, Sergef, Serpina3l, Serpina3m, Serpina6, Serpina7,
Serpind1, Serpine1, Serpine2, Sertad1, Sesn1, Setd4, Sez6, Sfpq, Sft2d1, Sgf29, Sgk1, Sgo1, Sh3bgr, Sh3bgrl3, Sh3bp4, Sh3bp5, Sh3glb1, Sh3yl1, Shank3, Shc1, Shcbp1, Shisa3, Shld2, Shpk, Shq1,
Shtn1, Siae, Siah2, Sik2, Sik3, Sil1, Simc1, Sin3b, Siral2, Sirpa, Sirt3, Ska1, Ska3, Slain2, Slamf9, Slc10a1, Slc10a3, Slc12a4, Slc13a4, Slc16a10, Slc16a12, Slc16a13, Slc17a1, Slc17a2, Slc18a1,
Slc19a2, Slc1a2, Slc1a4, Slc20a1, Slc20a2, Slc22a17, Slc22a23, Slc22a25, Slc22a30, Slc22a8, Slc23a2, Slc25a13, Slc25a15, Slc25a21, Slc25a28, Slc25a32, Slc25a44, Slc25a48, Slc26a1, Slc27a5, Slc29a1, Slc2a5, Slc31a1, Slc34a2, Slc35e3,
Slc37a4, Slc39a10, Slc39a4, Slc39a8, Slc3a2, Ca1, Slc41a2, Slc43a1, Slc45a3, Slc46a1, Slc46a3, Slc48a1, Slc4a4, Slc60a2a, Slc61a1, Slc66a3, Slc6a9, Slc7a1, Slc7a11, Slc9a9, Slco1a1, Slco1a6, Slco1b2, Slco2a1, Slco2b1,
Slfn2, Slfn3, Slfn5, Sltm, Smad6, Smap1, Smarca2, Smarca5, Smarcad1, Smc2, Smc4, Smim1, Smim12, Smim15, Smim22, Smim24, Smn1, Smoc1, Smpd1, Smpd3, Smpdl3b, Smtn, Smtnl2, Smyd4, Snap29,
Snapc3, Snrnp48, Snrpd3, Snx10, Snx18, Snx19, Snx4, Socs3, Sod2, Sod3, Son, Sorbs1, Sorbs2, Sorbs3, Xdh, Sord, Sorl1, Sort1, Sowahb, Sp140, Spa17, Spag5, Spag9, Sparc, Sparcl1, Spata2L,
Spata7, Spc24, Spc25, Spdl1, Specc1, Spic, Spink1, Spon2, Spry2, Spryd3, Spryd7, Spsb4, Sptan1, Sptlc2, Sqle, Sqstm1, Srd5a1, Srd5a3, Srf, Srfbp1, Sri, Srrm2, Srsf1, Srsf9, Srxn1,
Ssbp1, Ssr1, Ssr3, Ssx2ip, St14, St6gal1, St6galnac3, St8sia1, St8sia3, Stab2, Stac3, Stag2, Stap2, Stard10, Stard13, Stard5, Stat1, Stat3, Stat5b, Stau2, Steap1, Steap3, Steap4, Stil, Stk17b,
Stk40, Stmn3, Stra6l, Sub1, Sugt1, Sult1c2a, Sult1c3, Sult1e1, Sult6b2, Suox, Susd2, Svbp, Syap1, Syf2, Syne1, Syngr2, Synm, Synpo, Tacc3, Tacr1, Taf11l1, Taf1c, Taf1d, Taf4b, Tafa2,
Tagln2, Tap1, Tapbp, Tapt1, Tars1, Tatdn2, Tax1bp3, Tbc1d15, Tbc1d2b, Tbc1d31, Tbcc, Tbcel, Tbl1xr1, Tcaim, Tceal8, Tcf19, Tcf21, Tcn2, Tcp11l2, TCPM1, Tdrd3, Tead1, Tec, Tent5c, Tesk2,
Tex2, Tfap4, Tfdp2, Tfe3, Tfpi2, Tfpt, Tgfb1, Tgfb3, Tgif1, Tgm1, Tgoln2, Thbd, Thg1l, Thnsl1, Thnsl2, Thoc5, Thrb, Thrsp, Thyn1, Ticam1, Tifa, Timcc, Timeless, Timm10b, Timm17a,
Timp1, Timp3, Tjp2, Tjp3, Tk1, Tkfc, Tlcd1, Tlcd3a, Tlcd4, Tln2, Tlr7, Tm2d3, Tm4sf4, Tm6sf1, Tm9sf3, Tma16, Tmbim7, Tmcc1, Tmcc3, Tmco4, Tmed5, Tmed7, Tmem106a, Tmem106b, Tmem11,
Tmem120a, Tmem135, Tmem140, Tmem144, Tmem147, Tmem150c, TMEM170, Tmem184b, Tmem184c, Tmem185b, Tmem204, Tmem260, Tmem41a, Tmem43, Tmem47, Tmem50b, Tmem62, Tmem64, Tmem79, Tmem82, Tmem88, Tmem97, Tmod1, Tmod3, Tmpo,
Tmtc1, Tnc, Tnfaip2, Tnfaip3, Tnfrsf11b, Tnfrsf12a, Tnfrsf1a, Tnfrsf1b, Tnfrsf9, Tnfsf13, Tnip2, Tnk2, Tnrc6a, Tollip, Tom1l2, Tom1l3, Tomm20, Top2a, Tor1aip2, Tor1b, Tor2a, Tp53i11, Tp53inp2, Tp53rkb, Tpcn1,
Tpd52l2, Tpm3, Tpm4, Tppp, Tpr, TPRGL, Traf3, Traf4, Trafd1, Trak2, Trex1, Trhde, Trib2, Trib3, Trim2, Trim24, Trim27, Trim3, TRIM30E-PS1, Trim32, TRIM34B, Trim36, Trim47, Trim59, Trim65,
Trio, Trip6, Trit1, Trmt1, Trmt10b, Trmt10c, Trmt2a, Trmt6, Trmt61a, Trub1, Tsc22d1, Tsc22d2, Tsc22d3, Tsen2, Tshz2, Tspan12, Tspan33, Tspyl4, Tsr1, Tst, Tstd3, Tsx, Ttc1, Ttc28, Ttk,
Ttpa, Ttpal, Tusc3, Twf1, Txn1, Txnip, Txnl1, Txnrd1, Tyms, Tyrobp, Tyw1, Tyw3, Tzmp1, U2af1, U2af1l4, Uba7, Ubash3b, Ube2c, Ube2e3, Ube2g2, Ube2h, Ube2j2, Ube2k, Ube2t, Ubl3,
Ubqln2, Ubr2, Ubtd2, Ubtf, Ubxn1, Ugcg, Ugdh, Ugt2b1, Ugt2b34, Uhrf1, Ulk2, Unc5cl, Unc93b1, Upp1, Urad, Urb1, Uroc1, Use1, Usp14, Usp18, Usp43, Uspl1, Utp15, Utp18, Utp3,
Utp4, Vasp, Vbp1, Vcan, Vezt, Vim, Vipr1, Vkorc1, Vmp1, Vps26c, Vps33a, Vps37a, Vps41, Vps9d1, Vsig10l, Vti1a, Vxn, Wasf1, Washc1, Wdr11, Wdr12, Wdr3, Wdr43, Wdr45, Wdr46,
Wdr74, Wdr75, Wfdc1, Wfdc21, Whr1, Wnk1, Wnt2, Wnt7a, Wsb1, Wtap, Wwc2, Wwc3, Xcl1, Xiap, Xpnpep2, Xpo7, Yaf2, Yars1, Ybx3, Yif1a, Yrdc, Ywhab, Ywhag, Ywhah, Ywhaz,
Zbtb21, Zbtb22, Zbtb35, Zbtb4, Zbtb42, Zc2hc1a, Zc3h15, Zcrb1, Zdhhc2, Zeb2, Zfand2a, Zfand2b, Zfand5, Zfas1, Zfp148, Zfp157, Zfp207, Zfp266, Zfp354a, Zfp36l2, Zfp420, Zfp423, Zfp455l1, Zfp467, Zfp568,
Zfp593, Zfp622, Zfp639, Zfp664, Zfp688, Zfp703, ZFP750, Zfp758, Zfp764l1, Zfp770, Zfp874b, Zfyve27, ZMIZ1OS1, ZNF638, Znhit3, Znrd2, Znrf2, Znrf3, Zpr1, Zrsr2-ps1, Zscan5b, Zwilch, Zwint, Zyg11b, Zyx,
Zzz3

Set: 24hr methylene dianiline
